# AICAR

Organism: Homo sapiens
Source: PTMsigDB
Category: sites that change under a treatment, curated by PhosphoSitePlus

Proteins with sites that go up (6):
- EP300 (EP300 lysine acetyltransferase): S89 up; PMID 11518699, 21940946
- PRKAA1 (protein kinase AMP-activated catalytic subunit alpha 1): T183 up; PMID 17082196, 14511394, 15327994, 18431490, 17123942, 17255104 and 10 more
- STK11 (serine/threonine kinase 11): S428 up; PMID 19414597, 18482975
- PRKAA2 (protein kinase AMP-activated catalytic subunit alpha 2): T172 up; PMID 18482975, 21228273, 26143491, 22456184
- NOS3 (nitric oxide synthase 3): S1177 up; PMID 12791703, 15327994, 17116771
- ACACA (acetyl-CoA carboxylase alpha): S80 up; PMID 18195011, 17123942, 17116771, 23325788, 20354225, 21918180 and 4 more
